# Cas9 Binding Sites Enriched In dCas9-Tet1/sgRNA Infected Vs Untreated iPSCs GSE102655

Organism: Homo sapiens
Source: Enrichr library HDSigDB Human 2021
Set type: gene signatures collected for Huntington's disease research
Resource: https://www.hdinhd.org/

Genes (456):
AARD, ABCD3, ABL2, ACVR1B, ACVR2A, ADCY7, ADD3, ADGRA2, AGAP2, AGO4, AHDC1, ANKH, ANKRD50, ANKS1A, ARMH4, ARPC5L, ARX, ASCC2, ATL1, ATOH1, ATP1B1, ATRN, BARHL2, BASP1, BBC3,
BCL11A, BCL2L11, BHLHE22, BICD2, BICDL1, BLMH, BMERB1, BOD1, BOD1L2, BTBD19, C1QL3, C2CD4C, CA10, CACNA1A, CACNB2, CACNG2, CALCA, CALM3, CAMK2N2, CAMK4, CAMSAP2, CAPNS1, CARM1, CARNS1, CBL,
CBLN1, CBX8, CCDC177, CDC50A, CDH2, CDH6, CDK11A, CDK11B, CDKN2D, CEBPB, CELF4, CERS2, CHD5, CHN1, CHSY3, CKAP4, CNIH3, CNKSR2, CNOT12, CNTN2, COL6A1, COMMD7, CPEB2, CPSF4, CTXN1,
CUL2, CXXC4, CXXC5, DAPK3, DAZAP1, DCAF12L1, DCAF12L2, DEDD, DEGS1, DENND1A, DIP2B, DLG3, DLX2, DLX6, DMRTA2, DMRTB1, DMXL2, DNER, DTX1, DUSP15, E2F3, EFNA3, EGR2, EGR3, EIF2AK2,
EIF3J, EIF5A, EIF5AL1, ELF1, ELF2, EMX2, EN2, EOMES, ERF, ESRP2, EVX1, EXOC3, EXTL3, FAM131B, FAM181B, FAM222A, FAM43A, FASLG, FBXL14, FBXL17, FEZF2, FGD4, FGF11, FMR1, FOXB2,
FOXC1, FOXD2, FOXF1, FOXF2, FOXS1, FRA10AC1, GALNT14, GAS2L3, GBA2, GBX1, GBX2, GDI1, GDPD1, GGN, GHR, GIPC1, GLCCI1, GMIP, GNAO1, GPC3, GPC5, GPR139, GPX1, GRB2, GRIN1,
GRK5, GRM8, GSK3B, GTF2A1, GTF2E2, GUCD1, GXYLT1, HAND2, HCCS, HDGFL1, HECTD4, HES5, HLX, HMX3, HOXA10, HOXA11, HOXA11-AS, HOXA2, HOXA9, HOXB3, HOXC12, HOXD13, HOXD8, HS3ST4, HS3ST5,
HSPA2, HSPBP1, HTRA1, IGFBP4, INKA1, INTS10, IRF2BPL, IRS2, IRX3, IRX4, JADE3, JAKMIP2, JSRP1, KAT2B, KCNB1, KCNK9, KCNMA1, KCNN2, KCTD12, KDM1B, KDM6B, KHDC1, KHDC1L, KHSRP, KIF3B,
KLHDC2, KLHL11, KLHL29, KRAS, L3MBTL3, LCORL, LGR6, LHFPL3, LINC-PINT, LRCH1, LRP12, LRP1B, LRRC1, LRRC73, LSM12, LURAP1L, LYRM1, LYSMD2, MAF, MAGEE1, MAML3, MAN1B1, MAP2K3, MAP4K3, MAPRE2,
MAZ, MBD6, MCC, MED15, MEGF9, MEMO1, MEX3B, MIDEAS, MIR205HG, MMP16, MMP2, MNX1, MSANTD1, MTA3, MTCL3, MTHFD1L, MTMR3, MYCBP2, NCKAP1, NDUFB3, NETO1, NEXMIF, NFAT5, NFATC3, NFE2L2,
NKX2-3, NKX2-4, NKX2-5, NKX2-8, NKX3-2, NKX6-1, NOG, NOTUM, NPR3, NTRK3, NUAK1, NUB1, ODC1, OSBP2, OTUD5, PABIR1, PABPN1, PANK3, PAPSS2, PAQR4, PARM1, PCDH15, PCDH19, PCMTD2, PDE1B,
PDE3A, PDE5A, PDE7A, PDX1, PFN2, PGAP1, PGM2L1, PHF13, PHF20L1, PHOX2B, PIAS4, PIK3R2, PITPNB, PITPNC1, PITX3, PJA2, PLAG1, PLCL1, PLEKHB2, PLPP5, PLXNA2, PMEPA1, POLE4, POLR2E, POLR3C,
POU3F2, POU3F3, POU4F2, PPP1R21, PPP1R9B, PPP2R2A, PPP2R2D, PPP3CA, PPP4C, PPTC7, PRDM13, PRDM8, PRELID1, PRKACB, PRKCG, PRKG1, PRMT8, PSKH1, PTPN12, RAB24, RAB5A, RALYL, RAPGEFL1, RASD1, RASIP1,
RAX, RBMS1, RCOR3, REEP2, RELN, RFX2, RGP1, RING1, RNF111, RNF115, RNF220, ROM1, RPRD2, RREB1, RSPO3, RTF1, RUVBL1, RXRB, RXRG, SAMTOR, SATB1, SAV1, SECTM1, SELENOS, SENP3,
SERPINB8, SETD2, SFRP5, SH2B1, SH3RF1, SHARPIN, SHCBP1L, SHOX2, SKIDA1, SKOR2, SLC19A2, SLC24A3, SLC31A2, SLC32A1, SLC35E4, SLC35F1, SLC35F4, SLC40A1, SLCO2A1, SLCO5A1, SLK, SMAD6, SMAD9, SMAP1, SMARCB1,
SMURF1, SMYD2, SNTB1, SNX3, SNX7, SOBP, SOWAHA, SOX1, SOX10, SP5, SP8, SP9, SPATS2, SPEM2, SPSB4, SRP68, SSBP3, STAG1, STK40, STT3B, STUM, SYMPK, TAB3, TBC1D13, TBC1D7,
TBCB, TCEA1, TENT4A, TFAP2A, TGFBR3L, THSD7A, TLE3, TLNRD1, TLX1, TMC7, TMED2, TMEM132A, TMEM151B, TMEM185A, TMEM65, TOX, TRADD, TRIM36, TSHZ3, TSPAN12, TSPYL2, TTC3, TTC7A, TTLL11, TUSC2,
UBE2B, UBE2D2, UBL3, UBN1, UNCX, USP47, VAT1, VEGFC, VGF, VIPAS39, VMO1, WHRN, WIPF2, XPOT, XPR1, YPEL5, ZBTB44, ZFHX3, ZFPM2, ZIC3, ZIC5, ZMAT1, ZNF212, ZNF385B, ZNF503,
ZNF521, ZNF575, ZNF703, ZXDA, ZXDB, ZZZ3

Study: GSE102655
